Mouse Indirect Spiny Projection Neuron Markers (Blue Genes) PMID30811995
Mus musculus, Enrichr library HDSigDB Mouse 2021

Study: PMID:30811995
Set type: gene signatures collected for Huntington's disease research
Resource: https://www.hdinhd.org/

Genes (248):
Prom1, Rfesd, Tuft1, Ccer1, Cutc, Six3, Cuedc2, Fosl2, Midn, Pip4p2, Axin1, Pkp2, Mrpl14, Fam221a, Dgcr6, Dusp14, Syndig1, Igf2, Fgf7, Rgs14, Scn3b, Ext2, Parpbp, C1ql1, Bhlhe40,
Rcn1, Prkrip1, Nup35, Htr2c, Psmc3ip, C7, Gimap8, Atf3, Lamb3, Junb, Kti12, Ocel1, Trappc6a, Nts, Hap1, Fosb, Clec16a, Phf5a, Cog7, Pou3f4, Rab24, Pcsk1n, Apold1, Pkig, Mlx,
Arhgap6, Nudt2, Dmac2l, Gabra2, Dcaf12l1, Bspry, Gpr50, Gpr25, Thsd4, Ccr10, Rdh13, Ptger4, Npy2r, Foxo6, Cradd, Myom3, Acer2, Cpne5, Drd3, Trhr, Lypd1, Mtch1, Sergef, Rnf8, Tnfrsf9,
Slc4a11, Foxf1, Lrrc9, Eya1, Pop5, Mrpl32, Shisa2, Col4a2, Psmg3, Notch3, Yju2, Nrsn2, Rpp25l, Ogn, F2r, Cnih2, P2ry1, Nfil3, Ccdc89, Dlx5, Lyplal1, Acy1, Gpatch11, Kcng2, Rxrg,
Egfl7, Atp6ap1l, Sh2d7, Pidd1, Cys1, Hcfc1r1, Oip5, Mmp15, Dnah6, Onecut2, Nenf, Adora2b, Wnt1, Pfdn4, Npc1l1, Mss51, Haus7, Tor2a, Rnf151, Stra6, Aldh1a2, Tmem267, Rbp4, Pla2g4e, Vdr,
Ccr6, Kcnh1, Mybl2, Dctn3, Skap1, Wtap, Greb1, Grb7, Rgs16, Rimkla, Kcnh8, Emc6, Mcidas, Nr2c2ap, Sdhaf4, Ssbp4, Dcbld1, Actl6b, Casz1, Mrps33, Triqk, Cldn5, Tbx2, Pcdh17, Odf4,
Ascc1, Flywch2, Sack1d, Kcnip2, Sgcz, Rab34, Pcgf2, Pradc1, Eef1akmt2, Rab27a, Wnt2, Sox18, Sfxn2, Pbx3, Nipsnap1, Rrs1, Plpp1, Rpp25, Dtx3, Rgcc, Cox18, Cpne6, Tnfsf9, Cdk2ap2, Rdh10,
Tamalin, Rtl8a, Nphs2, Mrpl54, Mdfic, Atf1, Crip2, Scg5, Mamdc2, Lsm2, Cnksr3, Cited2, Cxcl12, Slf1, Snrnp27, Tox3, Prss56, Dusp1, Zdbf2, Sycp1, Rcvrn, Mns1, Pla2g5, Nanos2, Hddc3,
Apaf1, Dera, Rit2, Creb3l1, Lin7a, Fblim1, Itgb1bp1, Fam89a, Sstr5, L3hypdh, Mypop, Srp19, Lrrc61, Adck1, Rp9, Celf3, Foxp2, Gtf2h3, Cpxm1, Bbs5, Mrps35, Htr2a, Plvap, Atp23, Rccd1,
Adarb2, Crlf2, Rpp38, Necab1, C2, Sez6, Ppp1r1b, Ano2, Dsc2, Wars2, Amn, Adcy4, Ttc12, Sfrp1, Per1, Slc38a5, Dnajc17, Kptn, Trh, Oprk1, Pi16, Mybl1, Nr4a3
